# interleukin-22_human_Bronchial epithelial cells_GDS3393_ligand:198

Organism: Homo sapiens
Source: Enrichr library Ligand Perturbations from GEO
Set type: genes differentially expressed after treatment with a ligand
Resource: http://www.ncbi.nlm.nih.gov/geo/

Up-regulated or higher (246):
ISL1, SMS, ACADM, DCLK1, DNAJB4, NAIP, LXN, PDE6D, IL7, MTHFD2L, ID3, SPAG4, KCNJ16, BCCIP, EGLN3, ZNF267, ZBTB18, COX7A1, EIF1AY, FOLR1, CYCS, RP2, PACRG, GNPTAB, LOC730101,
PHEX, TLR1, SPAG16, PP14571, AP5M1, MAL, NUDT6, ACSL4, ZBTB10, PLA2G4A, ARSJ, FZD8, TXNIP, ZCCHC10, ZBED2, ATF1, GCSHP5, TMEM14A, TRMT1L, MACIR, IL19, LMAN1, CDC14A, HSPA1B, MED18,
RFK, MED21, ANXA3, LIAS, GNG4, TAGLN, DNAI4, EEF1A2, GBE1, SCRN3, GCA, ACAT2, EPS8, KCTD12, ZBED8, CETN3, INSIG1, MB, DMXL1, TASP1, C1D, PPP1R3C, HSPA1A, ENPP4, TMEM243,
IMPA1, HSPA2, RETREG1, RBM7, COMMD8, ANGPT1, SH3BGR, SEC14L3, SNX24, PAQR3, SLC6A12, ZNF586, PAX1, LY75, TUBBP5, LDLRAD4, FBXO3, PIGR, UGT2B28, DNAJA1, GATM, CYB5B, AKAP12, CEMIP2, PIP,
UST, FBLN5, CHMP2B, FADS1, TTF2, LMCD1, ZFYVE16, SCAI, KLRF1, PSAT1, ANKRD40, MOSPD1, ZNF107, NAT1, MACROD1, ALDOC, MLF1, ENOPH1, SERPINI2, OSGEPL1, KLK7, KLHL2, UEVLD, PTHLH, RNASE6,
MDFIC, TTYH1, GRIA4, SLC5A3, POPDC3, MCF2L-AS1, PPP2R3C, SPP1, ACYP1, BAG4, MPC1, HAND2-AS1, CES1, CDC7, KCNJ15, CRY1, UGT1A8, TESC, RNF170, MIA, RNF138, DNAH7, TGFBR1, FASTKD1, CSGALNACT1,
TMEM267, LACTB2, LOC100507315, SLC17A5, NUP62CL, CCDC30, SERPINB2, ARHGDIB, PIK3C2A, OCM2, PREPL, MIR22HG, PZP, NUPR1, PDCD10, UBL3, OSBPL11, PGGT1B, CHORDC1, ITGB3BP, IQGAP2, SULT1C2, TSPAN12, MMP7, TMEM38B,
KLF3-AS1, DCPH1, MT3, STATH, SERPINI1, C22orf31, HILPDA, EIF4EBP3, DGCR5, CLDN8, PLG, DEFB1, DMAC2L, CYP39A1, NMRK1, RASSF8, CYP4F3, ID4, NEK7, TFRC, PLAAT3, HMGCR, VBP1, TIPIN, MT1M,
CTSS, ACADL, LARP4, ADH1C, NCF2, HDAC10, TCFL5, PALS1, NR1D2, HPRT1, TMEM126B, SPCS3, ERO1A, PCNA, NMB, POP5, RRAGD, GPRASP1, SPHAR, ABHD3, ANKRD46, CHL1, GNA14, PEX2, CTBS,
TMOD3, QPCT, MVD, HMGCS1, CRCT1, TWF1, LY96, PMAIP1, GLRB, F2RL1, PHYH, SDHAF3, TMEM260, LINC01587, CCDC91, FRK, ESM1, GPN3, ATP5MC1, HMOX1, CLN5

Down-regulated or lower (354):
CENPE CDH3 CCNB2 CREB3L1 JUP EDEM2 CPSF7 DEFB4A AMOTL2 CTSC FEZ1 FLII SF3A2 KRT5 C3 PSRC1 OCA2 MMP10 PIGZ CBX4 KRT16 ZNF750 SPAG5 H2AC17 LAMB2
MTCL1 ICAM1 BAALC GNAI2 ABCG1 ZNF266 CEP55 HLA-DPB1 HLA-DPA1 MAP1S CCDC92 LY6D FLG TULP4 CA2 NEIL3 DNAJC22 USP36 DNAJB6 TP53 VPS37B CEMIP GALNT6 DDI2 TPX2
UBA1 HCAR3 MEGF8 TTLL12 PBK EPHA4 DUOX2 FOXM1 KIF18A PRSS22 PRODH MGAT4B FAT2 PXDN COTL1 GYS1 CCND1 NOTCH1 SERPINA3 FLT3 IKZF5 SERPINF1 STARD5 LY6E ZFHX3
KIF20A TNC CYP2F1 DLGAP5 OIP5 ITGA3 PPP1R1A BAG6 HTR1B CCND3 INPP5E PPL NPDC1 MUC5B ZC3H12A COL7A1 CCN1 COL17A1 SPOCK3 BLM DSC3 S100A7 KLF3 CENPA POMZP3
PRPF3 CYP26B1 MACF1 SPOCK1 TBC1D3H NAP1L2 DUSP10 MTMR11 NFIC ALDH1A3 DNMBP SEMA3A MKI67 TBC1D2 STEAP4 TMEM132A DEPP1 TUBG2 ALOX15B PMM2 PRTN3 COL16A1 DAB2 SH3TC2 NUSAP1
HJURP MARK4 H3C10 ACP2 GLG1 TM9SF4 PI3 LAMB3 PRSS8 CDR2L SERPIND1 PDLIM2 PDCD4-AS1 RAF1 SRM STAT4 THEMIS2 ANPEP KIF23 KRT4 BCR KLF13 TPRA1 TRPC6 FSCN1
PIAS3 OLFML2A EPHA2 FANCI LTBP3 GRINA FAM171A1 CD36 IFI27 DUOX1 CRTC3 CCNB1 FHOD3 SH3TC1 TCF7L1 AQP3 BIRC5 RACGAP1 CDC25B CDK1 CPA4 GABRE IL1R1 OTUB2 SETD5
SPINK5 SYNPO NDE1 ANKRD11 KLK10 CXCL10 SLC26A2 EPHX1 TGFBI MEN1 NR2C2 LRP1 PLEKHM2 SASH1 NUDT11 MAST4 SLC12A2 IL4R KIF15 CCNA2 BUB1B H1-10 ATP6AP1 PPP1R16B RAD54L2
SGSH CRYBG1 CD74 C1S EHBP1L1 PATJ CXCL1 NRP1 DEPDC1 MMP1 SPG7 MMP13 PRC1 FYB1 RAPGEFL1 IL33 SAA2 PORCN MICALL1 ZNF225 CA12 CDKN3 SUPT6H KIF4A MTNR1A
MN1 BMERB1 PRCC PITX1 ICAM4 NRBP1 LRP5 MMP28 NCAPG LAMA3 RFTN1 VNN3P PSTPIP2 SPINT1 SULT2B1 PRPF8 CCND2 CCNA1 H2BC21 NUAK2 CILP MUC1 KLK11 THSD7A COL4A6
TRIP10 FBXO46 MAD1L1 KRT14 SLC6A14 RAB11FIP1 TSPAN14 MMP2 SPRY1 ASPM SHC1P1 TFE3 WDR45 TOP2A ZNF177 CXCL14 CDR1 RHBDF1 TLN1 RHCG CLCA4 PIEZO1 CENPF EPS8L1 CDA
NEK2 CYP24A1 PLOD1 ADARB2 SRD5A2 KIF2C PKP1 RHBDF2 WNT4 HCLS1 ABLIM3 FABP6 CELSR2 PNKP CX3CL1 EDN2 UBE2C THSD1P1 VCAN DSG3 CLIP2 HSD17B2 RNF19B CXCL2 SOX4
GPR153 CLDN10 PTPRG ALDH2 BRD2 SRRM2 CXCL8 DNASE1L3 APOLD1 CCL20 SCG3 PHYHIP CYTH2 DGKZ CALB1 DTX2 LRRC37A3 ADGRE2 STRN4 TTK NOTCH3 BRD4 HSPG2 SH3GLB2 ENTPD3
TLR2 KLK13 ARAP1 LAMB1 TMEM45A ZYX TSPAN8 ITGA5 CHP2 EVPL RNF39 DSN1 PODXL SLC34A2 MICALL2 CLCA2 PLAU PRICKLE3 PCLAF HGS HMMR ERCC3 SRSF4 KIF11 AQP5
MUC16 RRM2 NDC80 ATP13A2

Study: GDS3393
